Gene set: Diammonium Glycyrrhizinate_SNU-1
Species: Homo sapiens
Database: Harmonizome dataset Tahoe Therapeutics Tahoe 100M Perturbation Atlas
Description: Diammonium Glycyrrhizinate perturbation in SNU-1 cell line (Tahoe Therapeutics)
Set type: drug perturbation
Association: gene-drug perturbation associations by differential expression of gene following drug perturbation
Measurement: gene expression by RNA-seq

Increased expression (100):
- HSPA5 (heat shock protein family A (Hsp70) member 5)
- ERO1A (endoplasmic reticulum oxidoreductase 1 alpha)
- TXNRD1 (thioredoxin reductase 1)
- GOLGA4 (golgin A4)
- ZNF292 (zinc finger protein 292)
- LDHA (lactate dehydrogenase A)
- LOC112694756 (uncharaterized LOC112694756)
- EEF2 (eukaryotic translation elongation factor 2)
- SCD (stearoyl-CoA desaturase)
- PKM (pyruvate kinase M1/2)
- TMSB4X (thymosin beta 4 X-linked)
- S100A6 (S100 calcium binding protein A6)
- HSP90AB1 (heat shock protein 90 alpha family class B member 1)
- B2M (beta-2-microglobulin)
- ITGB1 (integrin subunit beta 1)
- PFN1 (profilin 1)
- GARS1 (glycyl-tRNA synthetase 1)
- EZR (ezrin)
- PABPC1 (poly(A) binding protein cytoplasmic 1)
- HSP90B1 (heat shock protein 90 beta family member 1)
- RNF145 (ring finger protein 145)
- NAMPT (nicotinamide phosphoribosyltransferase)
- MT2A (metallothionein 2A)
- MINDY2 (MINDY lysine 48 deubiquitinase 2)
- HSPA9 (heat shock protein family A (Hsp70) member 9)
- PPP2R2A (protein phosphatase 2 regulatory subunit Balpha)
- TXNIP (thioredoxin interacting protein)
- ECT2 (epithelial cell transforming 2)
- RBPJ (recombination signal binding protein for immunoglobulin kappa J region)
- CDC73 (cell division cycle 73)
- MATR3 (matrin 3)
- RTN4 (reticulon 4)
- RACK1 (receptor for activated C kinase 1)
- RPL12 (ribosomal protein L12)
- NUP58 (nucleoporin 58)
- RPL3 (ribosomal protein L3)
- CCNL1 (cyclin L1)
- QKI (QKI, KH domain containing RNA binding)
- ROCK1 (Rho associated coiled-coil containing protein kinase 1)
- HSPD1 (heat shock protein family D (Hsp60) member 1)
- PGK1 (phosphoglycerate kinase 1)
- KDM3A (lysine demethylase 3A)
- GAPDH (glyceraldehyde-3-phosphate dehydrogenase)
- CITED2 (Cbp/p300 interacting transactivator with ED-rich tail 2)
- RPL11 (ribosomal protein L11)
- PNISR (PNN interacting serine and arginine rich protein)
- PPP3CA (protein phosphatase 3 catalytic subunit alpha)
- HMGA1 (high mobility group AT-hook 1)
- NPM1 (nucleophosmin 1)
- P4HA1 (prolyl 4-hydroxylase subunit alpha 1)
- DSTN (destrin, actin depolymerizing factor)
- KIF5B (kinesin family member 5B)
- TAF1D (TATA-box binding protein associated factor, RNA polymerase I subunit D)
- RAB6A (RAB6A, member RAS oncogene family)
- NCKAP1 (NCK associated protein 1)
- BNIP3 (BCL2 interacting protein 3)
- ADAM9 (ADAM metallopeptidase domain 9)
- CSDE1 (cold shock domain containing E1)
- CNOT6L (CCR4-NOT transcription complex subunit 6 like)
- TPI1 (triosephosphate isomerase 1)
- NQO1 (NAD(P)H quinone dehydrogenase 1)
- RPL4 (ribosomal protein L4)
- TMEM41B (transmembrane protein 41B)
- PNRC1 (proline rich nuclear receptor coactivator 1)
- UBR5 (ubiquitin protein ligase E3 component n-recognin 5)
- RBM39 (RNA binding motif protein 39)
- EIF4A2 (eukaryotic translation initiation factor 4A2)
- RPL18 (ribosomal protein L18)
- USP3 (ubiquitin specific peptidase 3)
- EEF1G (eukaryotic translation elongation factor 1 gamma)
- RPLP0 (ribosomal protein lateral stalk subunit P0)
- TFG (trafficking from ER to golgi regulator)
- BRWD1 (bromodomain and WD repeat domain containing 1)
- FLNB (filamin B)
- DDIT4 (DNA damage inducible transcript 4)
- GNAS (GNAS complex locus)
- MAP3K2 (mitogen-activated protein kinase kinase kinase 2)
- RPS19 (ribosomal protein S19)
- SYNCRIP (synaptotagmin binding cytoplasmic RNA interacting protein)
- FXR1 (FMR1 autosomal homolog 1)
- PTMA (prothymosin alpha)
- UBA6 (ubiquitin like modifier activating enzyme 6)
- TMSB10 (thymosin beta 10)
- SERPINB1 (serpin family B member 1)
- ENO1 (enolase 1)
- HMGB2 (high mobility group box 2)
- ELOVL5 (ELOVL fatty acid elongase 5)
- PTBP2 (polypyrimidine tract binding protein 2)
- RPS2 (ribosomal protein S2)
- SMC3 (structural maintenance of chromosomes 3)
- U2SURP (U2 snRNP associated SURP domain containing)
- ZMYM2 (zinc finger MYM-type containing 2)
- RPS12 (ribosomal protein S12)
- PDIA3 (protein disulfide isomerase family A member 3)
- EIF1 (eukaryotic translation initiation factor 1)
- CASC3 (CASC3 exon junction complex subunit)
- RPL36 (ribosomal protein L36)
- BTAF1 (B-TFIID TATA-box binding protein associated factor 1)
- LMAN1 (lectin, mannose binding 1)
- NOP58 (NOP58 ribonucleoprotein)

Decreased expression (100):
PDE4B CPED1 B3GALT1 FOXP1 RBMS3 PDE4D EGFR AGAP1 ZMYND8 VCL NBEA DLG1 INTS6 BMP10 IMMP2L GBE1 TPT1 INPP4B NPAS2 TTC28 SOX6 GLI3 EFNA5 TAS2R14 FER1L6
PDE7B CUX1 ANKRD17 RPL31 CYB5B NFE2L2 SEPTIN9 GSE1 AEBP2 RPS23 ASPH RPL35A MTHFD1L RPS25 MBNL1 MYOF ENOX1 PATJ UNC13A MICAL2 CRPPA RPL38 N4BP2L2 MYO5C ALDH1A2
RPS13 FNDC3B GLI2 RFC3 TEAD1 ZNF438 YWHAB SUPT3H HERC4 ASAP1 PITPNC1 BCOR PRUNE2 EBNA1BP2 TSC22D1 CACNB4 DENND1A NOP56 FHIT PSD3 SMYD3 NAV2 RAB10 ASCC3 GALNT5
ARMH4 LOC102724023 ITGA10 TAOK1 PCNX4 RPS27A RPS24 GPRC5A UGGT2 TUBA1B KPNB1 COMMD10 CAMKMT PHF14 DIAPH3 SFPQ ERRFI1 FNIP1 NUFIP2 MKI67 ATXN2 ZSWIM6 ZMYND11 CCND1 CRK
